PPARA
Homo sapiens, Harmonizome dataset LINCS L1000 CMAP CRISPR Knockout Consensus Signatures

peroxisome proliferator-activated receptor alpha. Peroxisome proliferators include hypolipidemic drugs, herbicides, leukotriene antagonists, and plasticizers; this term arises because they induce an increase in the size and number of peroxisomes. Peroxisomes are subcellular organelles found in plants and animals that contain enzymes for respiration and for cholesterol and lipid metabolism. The action of peroxisome proliferators is thought to be mediated via specific receptors, called PPARs, which belong to the steroid hormone receptor superfamily. PPARs affect the expression of target genes involved in cell proliferation, cell differentiation and in immune and inflammation responses. Three closely related subtypes (alpha, beta/delta, and gamma) have been identified. This gene encodes the subtype PPAR-alpha, which is a nuclear transcription factor. Multiple alternatively spliced transcript variants have been described for this gene, although the full-length nature of only two has been determined. [provided by RefSeq, Jul 2008] (NCBI Entrez Gene Database, 5465)

Link: https://ncbi.nlm.nih.gov/gene/5465
Set type: gene perturbation
Association: gene-gene associations by differential expression of gene A following perturbation of gene B
Measurement: gene expression by L1000 assay

Increased expression (250):
ZDHHC6, IFIT1, IFI44L, GNAS, MX1, FHL1, IFI44, TENT5A, LGALS13, IFI6, RSAD2, ASS1, HERC5, MYBPC1, PROM1, CEACAM1, ISG15, MX2, AKAP12, MAOB, HACD1, DKK1, HERC6, OAS1, LGALS3BP,
FABP4, ARID4A, IFIT3, BST2, XAF1, ANXA3, RTN2, HSPB8, SORBS1, LCP1, ATP1A2, PLIN2, LY6E, HSPA1A, LOX, SVIL, TNNC1, ADAMTS5, MXI1, PEG3, FOLR1, MGLL, PAM, RRAGD, GREB1,
OAS2, SNCA, TCIM, KRT7, RBMS1, OAS3, PTGIS, SSPN, MFAP5, NREP, CHGB, SLN, TNFSF10, NCAM1, MN1, GOLGA8A, CSRP2, IFI27, RIGI, CRYAB, MTUS1, KRT19, ADGRL2, DES, AOX1,
EMX2, CCN3, UCP2, CDH6, MYL2, EPCAM, CDKN1C, EGFL6, MEIS1, PDLIM3, C3, IFRD2, FNBP1, CKM, SOBP, ACTA2, STAT1, CD36, TRIM22, MPPED2, MYOZ2, RGS5, ITPKB, PODXL, LAMP5,
FLRT3, MGP, DNMT3A, NRCAM, LRRN3, LAMP3, MYL1, SERPINB8, TDRD7, ABLIM1, TMOD1, SEMA3B, RBPMS, TFRC, KLHL41, HSP90AA1, ST6GALNAC5, ADIPOQ, IRS2, PELI2, TTN, ACKR3, MEIS2, B3GALNT1, LDB3,
CRABP2, ASPN, POSTN, RHOBTB1, MSRB2, CITED2, CFB, MYCN, ACTA1, LGALS3, SERPINA5, HSPB7, L1CAM, GPC3, MAB21L1, DMD, RALB, SAMHD1, DOK5, MYOT, CASQ2, RBKS, PDZD2, THBS4, TNS1,
CLDN10, AKR1C3, PDGFRL, IARS1, PLCB1, ARHGAP29, MPO, PCBP1, HEY1, C14orf132, IFITM3, PPARG, SYNM, SAMD9, RET, SFRP1, IGF1, TPM4, DDX21, GPX3, IRAK1, HSP90B1, CXCL8, AKR1B1, ALDH1A3,
ENTREP1, HSPA5, CSRP3, PRPF4, ENPEP, OGN, OXTR, MYOF, ARHGEF3, LAMA2, FABP5, ENO3, GOLM1, CD93, TCEAL2, NPR1, ATF3, PHF11, ANXA1, DNAJA1, USP18, MYO1C, TPM3, PFKFB3, ITIH5,
SERPINA3, CACNA2D3, FMO2, NOLC1, SPATS2L, CXCL1, WFDC2, HLA-C, DHTKD1, NIBAN1, H2BC5, CAPN3, VLDLR, AGTPBP1, ERBB4, VCL, TNNI1, IFIH1, PTGER4, GAB2, MEOX2, HLA-B, TNNC2, FOSL2, MYH3,
SMPX, MYOM1, CRABP1, ADAMTSL3, PCOLCE2, PLIN1, DDX60, NKX2-1, PKD1P1, PDE8B, AOC3, PIEZO2, CHRDL1, SLC2A10, PPP1R1A, PLP1, STON1, DST, EIF5, SNAP25, RBM39, SP110, CLIC5, CDV3, SRPX

Decreased expression (249):
SYNGR3 GAPDH CD40 JCHAIN MMP9 EIF1AY SIRT3 USP7 CHI3L1 MMP12 FGFR3 DEGS1 GZMB POU2AF1 GZMA CD8A TPSAB1 SH3BGRL RNASE1 CCL19 TOX3 HSD11B1 IPO13 UGT2B15 ADAMDEC1
CA12 APOD RPS4Y1 IL7R PLA2G7 ALDH1A1 KRT1 IL18 UGT2B17 CD79A KDM5D KRT15 PLBD1 S100A9 CYP1B1 CEACAM5 CLCA1 CTSK LEFTY1 TM9SF3 LORICRIN ITGAV TNFRSF17 GZMH GZMK
KRAS RAB40B CPA3 KRT6B GNLY UAP1 CXCL9 FRZB ARPP19 SLC39A8 SDC1 FXYD2 TPD52 DCK MAP7 MZB1 CXCL13 SLAMF7 FCER1A PKP1 VOPP1 ECI2 DSG1 STK17A TFF3
PDGFRA CST7 CFTR IKBKE SPRR1B GJA1 CD19 SPINK1 ANO10 KRT5 ACP5 HMGCS2 RUFY3 AKR1B10 LEF1 NDUFA6 ALCAM NUCKS1 ARG1 ABHD6 TCF4 MCUB IDO1 KRT81 TPST2
BLNK COL6A2 HLA-DQB2 SERPINB3 KLRD1 KRT14 ZBTB20 SELENOP FGFR1 JMJD6 POF1B CIAO3 LCK NVL SFN ITGBL1 S100A2 TWF1 FAM162A PHTF2 CDH17 PDZK1IP1 HLA-DOB MXRA7 HEPH
PIGR ARSL LGALS4 HIP1R BCL11B CSTA CDSN FTH1 CALML3 COXFA4L2 PERP KLRB1 SOCS1 PRF1 GNAO1 LSM7 PKP3 KAT2B AUTS2 OSBPL8 KRT6A SLC3A1 SIDT2 PI3 PRKCZ
SERPINA1 NOX1 HOPX C1QB APRT PFKL KLRK1 CLEC10A PAX5 LCE2B TP63 MMP1 SSX1 LYRM4 MS4A1 PTGDS NDRG1 C1orf54 LY96 FBXO3 ATG3 SPRR1A ACSM3 CALML5 PENK
XCL1 KLK1 DDX3Y TMEM106B HLA-DQA1 NKX2-2 RBM3 MYBL1 S100A8 RTN1 C1R BPHL STEAP1 GNPTAB GAS6 HPR PCDH9 GM2A THY1 GPX2 YTHDF2 SRPK2 ITPR3 TP53TG1 SLC37A4
GEM OPN3 PSMD13 STEAP3 CSF2RB MAD2L1 MPC2 SPON2 ARHGEF12 AZF1 TRAPPC2L AREG BIRC3 LCN2 LY75 STAT4 CRYBG1 MYO1D TNFSF13B ANO3 IFT25 PTGDR AKR1C4 VRK1 SUCO
CTNND1 C4BPA RAPGEF5 NDN NFE2L3 GLS TGFBI IRF6 ALOX15B SERPINF1 TOR3A SGPP1 C1QA TRPM4 AKR7A3 PAPSS1 ABCA2 RNF43 WASHC3 ITIH1 DSC1 PLD3 SERINC5 SGMS1
